# CRCGN011_HEPG2_24H:M15

Organism: Homo sapiens
Source: Harmonizome dataset Carcinogenome Chemical Perturbation Carcinogenicity Signatures
Set type: small molecule perturbation
Association: gene-small molecule perturbation associations by differential expression of gene following small molecule perturbation
Measurement: gene expression by L1000 assay

n-(4-ethoxyphenyl)urea 5.32 um perturbation at 24 h in HEPG2 (Carcinogenome)

Increased expression (114):
CIAO3 NUDT9 CHMP6 TIAM1 GPER1 C2CD2 PLCB3 PEX11A PPARG INPP4B E2F2 NMU ST3GAL5 KCNK1 MAP7 STK10 HEBP1 SLC75A1 SSBP2 MAST2 APOD JADE2 CLCN7 UBE2A BIRC7
IKZF1 PSORS1C2 POU4F1 DNASE1 ANTKMT SCT SMARCB1 B4GALT7 POLE GNAI1 E4F1 ALDH5A1 CYP4F8 HPS4 CYP2C18 RERGL DECR2 TSR3 AP1B1 LMF1 ZNF76 ZNF589 GPC5 ZNF821 ALOXE3
HLA-DRA RCBTB1 KIF25 HSPA1A S100G NRTN ADGRB2 GBX2 RUNDC3B RBMXL2 SPATA31A3 KCNN1 CERS4 GTF3C1 TBL3 CRYBA4 HKDC1 SLC26A1 GEMIN8 GPATCH8 AMBRA1 SMAD1 PPEF1 SIL1 ALX4
HPGD CACNA1E SGTA CRYBG1 CDSN SPATA31C1 MREG WDTC1 SLC37A4 ITIH3 SNX17 NUDT6 VIPAS39 ARHGAP32 XRCC3 CHST8 RAB40C LHPP CETN3 TBXT CD34 PLXND1 PRSS3 AADAC POU3F4
INSL3 UROS ATG13 P3H3 GSTT4 GFI1 HEY2 HDAC11 MSX2 TCTN3 CDO1 MXD3 PLEK2 NRG2

Decreased expression (49):
- ST6GALNAC2 (ST6 N-acetylgalactosaminide alpha-2,6-sialyltransferase 2)
- PCNA (proliferating cell nuclear antigen)
- GTPBP8 (GTP binding protein 8)
- LDHD (lactate dehydrogenase D)
- FASTKD5 (FASTK mitochondrial RNA regulator 5)
- PCCB (propionyl-CoA carboxylase subunit beta)
- MRPS2 (mitochondrial ribosomal protein S2)
- CDKN1B (cyclin dependent kinase inhibitor 1B)
- ITFG1 (integrin alpha FG-GAP repeat containing 1)
- HEATR1 (HEAT repeat containing 1)
- GNAS (GNAS complex locus)
- YTHDF1 (YTH N6-methyladenosine RNA binding protein F1)
- FBXL12 (F-box and leucine rich repeat protein 12)
- PKIG (cAMP-dependent protein kinase inhibitor gamma)
- STAT1 (signal transducer and activator of transcription 1)
- CCNB2 (cyclin B2)
- RFC2 (replication factor C subunit 2)
- RNF167 (ring finger protein 167)
- SLC25A24 (solute carrier family 25 member 24)
- DDRGK1 (DDRGK domain containing 1)
- RBM34 (RNA binding motif protein 34)
- POLR3F (RNA polymerase III subunit F)
- LSM5 (LSM5 homolog, U6 small nuclear RNA and mRNA degradation associated)
- PIM2 (Pim-2 proto-oncogene, serine/threonine kinase)
- LY96 (lymphocyte antigen 96)
- WASHC4 (WASH complex subunit 4)
- ERBB2 (erb-b2 receptor tyrosine kinase 2)
- ARRB2 (arrestin beta 2)
- LZTS3 (leucine zipper tumor suppressor family member 3)
- KIF3B (kinesin family member 3B)
- SEC23B (SEC23 homolog B, COPII component)
- PCK2 (phosphoenolpyruvate carboxykinase 2, mitochondrial)
- SLC34A2 (solute carrier family 34 member 2)
- TASP1 (taspase 1)
- DBR1 (debranching RNA lariats 1)
- PANK2 (pantothenate kinase 2)
- ACLY (ATP citrate lyase)
- SNRPB (small nuclear ribonucleoprotein polypeptides B and B1)
- ESF1 (ESF1 nucleolar pre-rRNA processing protein)
- NOP10 (NOP10 ribonucleoprotein)
- TTF1 (transcription termination factor 1)
- ZNF133 (zinc finger protein 133)
- SEC16A (SEC16 homolog A, endoplasmic reticulum export factor)
- SNRPB2 (small nuclear ribonucleoprotein polypeptide B2)
- LAMP5 (lysosome associated membrane protein 5)
- SOSTDC1 (sclerostin domain containing 1)
- THBS2 (thrombospondin 2)
- LEPROTL1 (leptin receptor overlapping transcript like 1)
- NDEL1 (nudE neurodevelopment protein 1 like 1)
